Gentamicin
Homo sapiens, Enrichr library LINCS L1000 Chem Pert Consensus Sigs

Set type: genes differentially expressed after treatment with a drug or compound
Resource: https://maayanlab.cloud/sigcom-lincs/#/Download

Up-regulated or higher (244):
ACOX2, ACTA1, ADA, AGTR1, AKR1B1, ALB, ALDOB, ANKRD11, ANPEP, ANXA10, AQP3, ARL4C, ASB8, ASRGL1, ATF5, BAG1, BBC3, BEX3, C3, CALM3, CAPN2, CASP10, CD14, CD163, CD59,
CD9, CDC25B, CDK2, CDK6, CDKN1C, CFAP298, CFD, CFH, CHN1, CLC, CLDN6, CLEC2B, CNPY2, COBL, COLEC12, COMMD3, CPS1, CXADR, CXCL12, CYFIP1, CYP2A6, DAPK1, DCLK1, DCN, DEPTOR,
DHRS3, DLK1, DLX2, DNMT3B, DOCK4, DSE, DST, DUSP9, EGFL7, EIF5, EIF5A, ELAVL3, EMP3, ESRP2, ETV4, FAM13A, FAP, FBXO21, FBXO9, FDX1, FGB, FKBP11, FOLR1, FOXF2, FOXO4,
FSCN1, GIPC1, GLDC, GMDS, GNLY, GOLGA4, GOLGA8A, GPRC5A, GPX1, GREM1, GRIA2, GYPC, GZMA, GZMK, HAO2, HDAC7, HMG20B, HMX1, HNRNPA1, HNRNPL, HOPX, HOXC10, HOXC6, ID1, IGF2BP3,
IMP3, INA, INTS8, IPO13, ITIH2, ITIH3, ITM2C, JUP, KANSL2, KCNS3, KLRB1, KLRK1, KPNA6, KRT7, L1CAM, LAPTM4B, LIMCH1, LTBP3, LUM, LY6E, MAGEA1, MAGEA12, MAGEA3, MAGEA6, MAGEB2,
MAN1C1, MAP2K7, MAPKAPK2, MAST2, MAST4, MFAP3L, MLXIP, MOCOS, MT1F, MT1G, MT1H, MT1M, MT1X, MT2A, MTFR1, MX2, MYO9A, NCALD, NELL2, NNMT, NOP2, NPDC1, NPEPL1, NQO1, NR2F6,
NRGN, NTS, NVL, OFD1, P2RX5, PA2G4, PBX1, PCSK1, PDGFRA, PDGFRL, PERP, PGAM1, PHIP, PIEZO2, PIM2, PIP4K2B, PLCL1, PLPP2, PMP22, POLR1C, POP7, PPP1R14B, PRAME, PRKACB, PRKD3,
PRSS21, PSAT1, PSMC3, PTCH1, PTMS, PUF60, QPCT, RBM39, REEP5, RNF130, RRAS2, RRM2, S100P, SATB2, SCGB2A1, SCUBE2, SECTM1, SELENOT, SEMA3C, SEMA5A, SERPINA5, SHC1, SLC23A2, SLC30A1, SLC38A2,
SLPI, SNAI2, SNPH, SORBS2, ST6GAL1, STAR, STEAP3, TAF1D, TBC1D9B, TCF15, TERF1, TFAP2C, TFPI, TGFBR3, TGM2, THY1, TIMP2, TMEM59, TMPRSS3, TMT1A, TNFRSF21, TNNT1, TOR3A, TOX3, TPD52,
TPM2, TPM4, TRAM1, TRIM2, TSPAN1, TSPAN4, TUBB6, TULP4, TXNL4A, UGP2, UNC93B1, USP9X, WFDC1, WNT5A, ZNF134, ZNF281, ZNF544, ZNF586, ZNF638

Down-regulated or lower (245):
KLK12, SPRY2, TFPI2, CD93, CPE, INHBB, FBXL5, HLA-C, ZNF652, TPK1, UCHL1, PNMA1, RPS4Y1, ALCAM, PHF20, CX3CL1, PFKP, SLC5A6, OLFM4, ANO1, CORO1A, EHD4, GSTM3, PAK2, ALOX5AP,
PAK1, FOSB, DEPP1, IL13RA2, GPX2, CTSG, PCP4, RAP2A, PTPN7, ARG2, SPOP, APOLD1, CRCT1, VWF, XPNPEP1, DNAJB14, EXOC5, ITPR1, GFOD1, PCYOX1L, AMACR, G0S2, BEX1, RDH11, HLA-B,
CAP2, ITGA7, SLC75A1, KLF4, GPR35, GALC, DYNC1LI2, ADGRL2, FLG, MYL12A, ARMCX3, B4GALT6, SUCO, ZNF423, COL9A2, RGS5, UBA2, TM7SF3, RAB7A, CD81, NPY, HIPK3, ACP6, MATN2, SLC12A7,
PI3, LSM5, STXBP6, SELL, ZBTB38, HLA-DQA1, WAC, SPINK2, VAT1, ARFIP1, SPP1, ANGPT2, COCH, JAG1, ANXA3, SMURF2, CRYBG1, LCN2, TM4SF1, AREG, LIMA1, ATP6V1D, RECQL, FABP5, GPX3,
ARPC2, ATP6AP2, KLK11, SLC26A2, GGH, TIMP3, INSR, STUB1, PRPF4, ADD1, GCA, PTP4A3, SH3TC1, SERPINB1, IL1R2, E2F2, TGFB3, RBM3, RGCC, SIRT3, MRPS16, GALNT6, PRKAR2B, AGT, TNIP1,
MCTP1, KHDRBS3, SHB, FOXN3, CYTL1, CXCL8, ARCN1, EDNRA, YWHAH, STEAP1, EPHB2, FMO2, SP2, JCAD, PTPRK, PACSIN2, PRSS3, NOTCH1, AOC1, ARHGDIB, HLA-G, TNFRSF1B, ARMCX2, EDNRB, DDX3Y,
SLC1A4, PKP1, EGR2, GOLM1, ISOC1, YME1L1, BSPRY, EPHA2, SNRPE, REG1A, RPS6KA3, SLC12A2, GSTT1, THBS4, PLA2G2A, GEM, PLVAP, SMCO4, MYL12B, SPTSSA, ARMCX1, COXFA4L2, ETS1, GPR20, FGR,
GUCY1B1, PLK2, RASSF4, DAAM1, GLS, KRT1, NR1D2, DKK1, HBEGF, HLA-F, SELE, SYT11, EPHA4, PRKAR1A, RBP1, TTC39A, REG3A, STK10, VCAM1, DEFB1, NKX3-1, PLEKHM1, ALDH2, KCTD12, HLA-DPA1,
AGA, LPL, PARM1, ZFP36L1, FCGRT, SYNGR2, CHI3L1, BCL6, CAMKK2, KRT5, LILRA2, MCAM, ACKR3, GSTA4, NUP62, CKLF, COG2, CDH5, FAM117A, SRPRA, GJA1, NEDD9, LCP1, RAD23B, NCK1,
CDH17, STK38L, IARS2, SPARCL1, ELOVL5, ETV1, PAGE4, RNH1, NUCKS1, TMCC1, KIF5B, SOX9, KDM5D, LGALS3, FGFBP1, EFNB2, EIF1AY, PEG10, EPS8, PPP2R5E
